Organism: Homo sapiens
Source: Enrichr library LINCS L1000 Chem Pert
Set type: genes differentially expressed after treatment with a drug or compound
Resource: https://clue.io/

Up-regulated or higher (50):
- MAGOHB (mago homolog B, exon junction complex subunit)
- ELAVL1 (ELAV like RNA binding protein 1)
- IL27RA (interleukin 27 receptor subunit alpha)
- COQ8A (coenzyme Q8A)
- NPM1 (nucleophosmin 1)
- MAIP1 (matrix AAA peptidase interacting protein 1)
- ADCYAP1 (adenylate cyclase activating polypeptide 1)
- MFNG (MFNG O-fucosylpeptide 3-beta-N-acetylglucosaminyltransferase)
- C2CD5 (C2 calcium dependent domain containing 5)
- AP2S1 (adaptor related protein complex 2 subunit sigma 1)
- UBE2C (ubiquitin conjugating enzyme E2 C)
- GAR1 (GAR1 ribonucleoprotein)
- MNAT1 (MNAT1 component of CDK activating kinase)
- FERRY3 (FERRY endosomal RAB5 effector complex subunit 3)
- KCNJ13 (potassium inwardly rectifying channel subfamily J member 13)
- ARID4B (AT-rich interaction domain 4B)
- ASMT (acetylserotonin O-methyltransferase)
- EIF4B (eukaryotic translation initiation factor 4B)
- ANXA2P1 (annexin A2 pseudogene 1)
- MSX1 (msh homeobox 1)
- DNTTIP2 (deoxynucleotidyltransferase terminal interacting protein 2)
- SNCA (synuclein alpha)
- APOE (apolipoprotein E)
- ERLIN1 (ER lipid raft associated 1)
- GNL3L (G protein nucleolar 3 like)
- YWHAE (tyrosine 3-monooxygenase/tryptophan 5-monooxygenase activation protein epsilon)
- DNAH9 (dynein axonemal heavy chain 9)
- GRID2 (glutamate ionotropic receptor delta type subunit 2)
- BMP7 (bone morphogenetic protein 7)
- ZRSR2 (zinc finger CCCH-type, RNA binding motif and serine/arginine rich 2)
- TNFSF13 (TNF superfamily member 13)
- DYNC2LI1 (dynein cytoplasmic 2 light intermediate chain 1)
- ADH5 (alcohol dehydrogenase 5 (class III), chi polypeptide)
- ATP2B1 (ATPase plasma membrane Ca2+ transporting 1)
- APIP (APAF1 interacting protein)
- CCL25 (C-C motif chemokine ligand 25)
- KIF5C (kinesin family member 5C)
- WWOX (WW domain containing oxidoreductase)
- MEAK7 (MTOR associated protein MEAK7)
- AAK1 (AP2 associated kinase 1)
- ASRGL1 (asparaginase and isoaspartyl peptidase 1)
- CDHR1 (cadherin related family member 1)
- HSPA8 (heat shock protein family A (Hsp70) member 8)
- APEH (acylaminoacyl-peptide hydrolase)
- HEMK1 (HemK methyltransferase 1, mitochondrial release factors N(5)-glutamine)
- PTK2B (protein tyrosine kinase 2 beta)
- HSD17B11 (hydroxysteroid 17-beta dehydrogenase 11)
- UBQLN2 (ubiquilin 2)
- NSUN6 (NOP2/Sun RNA methyltransferase 6)
- NRG1 (neuregulin 1)

Down-regulated or lower (25):
ADD3 ADGRE5 ATP6V0A2 ATP8B4 CADM4 CALR CNOT6 COPZ2 CTNND1 CYP1A1 DFFB EAF2 EML3 FAM120A IMPG1 KCNJ12 LINC00574 NOP14-AS1 PBX1 PKLR PMEPA1 PSMD10 RNMT SLC25A16 SNHG20

Set: CPC017 A375 6H-fccp-10.0
